Organism: Homo sapiens
Source: Enrichr library LINCS L1000 Chem Pert
Set type: genes differentially expressed after treatment with a drug or compound
Resource: https://clue.io/

Up-regulated or higher (136):
- ARTN (artemin)
- PRDX1 (peroxiredoxin 1)
- CACNA1G (calcium voltage-gated channel subunit alpha1 G)
- CACNA1H (calcium voltage-gated channel subunit alpha1 H)
- FGF5 (fibroblast growth factor 5)
- OARD1 (O-acyl-ADP-ribose deacylase 1)
- PWP1 (PWP1 homolog, endonuclein)
- CTBP1 (C-terminal binding protein 1)
- PAX4 (paired box 4)
- CACNA1I (calcium voltage-gated channel subunit alpha1 I)
- BNC2 (basonuclin zinc finger protein 2)
- AMT (aminomethyltransferase)
- CLN3 (CLN3 lysosomal/endosomal transmembrane protein, battenin)
- CD4 (CD4 molecule)
- CFH (complement factor H)
- ARID5B (AT-rich interaction domain 5B)
- LHCGR (luteinizing hormone/choriogonadotropin receptor)
- HEMK1 (HemK methyltransferase 1, mitochondrial release factors N(5)-glutamine)
- CUL5 (cullin 5)
- BUB1 (BUB1 mitotic checkpoint serine/threonine kinase)
- PAX8 (paired box 8)
- PPP6C (protein phosphatase 6 catalytic subunit)
- XBP1 (X-box binding protein 1)
- CCDC59 (coiled-coil domain containing 59)
- CAV1 (caveolin 1)
- BHLHE40 (basic helix-loop-helix family member e40)
- CHD1L (chromodomain helicase DNA binding protein 1 like)
- ABCC8 (ATP binding cassette subfamily C member 8)
- SOS2 (SOS Ras/Rho guanine nucleotide exchange factor 2)
- GULP1 (GULP PTB domain containing engulfment adaptor 1)
- CASQ1 (calsequestrin 1)
- CAT (catalase)
- DNAH6 (dynein axonemal heavy chain 6)
- ESR1 (estrogen receptor 1)
- ABCC6 (ATP binding cassette subfamily C member 6)
- IQGAP1 (IQ motif containing GTPase activating protein 1)
- AASS (aminoadipate-semialdehyde synthase)
- ATG9A (autophagy related 9A)
- CYLD (CYLD lysine 63 deubiquitinase)
- ACTB (actin beta)
- NNT (nicotinamide nucleotide transhydrogenase)
- SKIC2 (SKI2 subunit of superkiller complex)
- CERS4 (ceramide synthase 4)
- AKIRIN2-AS1
- CCDC144A (coiled-coil domain containing 144A)
- ALDH3A1 (aldehyde dehydrogenase 3 family member A1)
- HLF (HLF transcription factor, PAR bZIP family member)
- WASHC3 (WASH complex subunit 3)
- AMDHD2 (amidohydrolase domain containing 2)
- CD84 (CD84 molecule)
- CCL19 (C-C motif chemokine ligand 19)
- ELSPBP1 (epididymal sperm binding protein 1)
- TMEM97 (transmembrane protein 97)
- FOXC2 (forkhead box C2)
- EP300 (EP300 lysine acetyltransferase)
- HTRA1 (HtrA serine peptidase 1)
- CEP97 (centrosomal protein 97)
- NOX4 (NADPH oxidase 4)
- CRBN (cereblon)
- CAMSAP1 (calmodulin regulated spectrin associated protein 1)
- TLR5 (toll like receptor 5)
- BCAN (brevican)
- POLD4 (DNA polymerase delta 4, accessory subunit)
- ANKRA2 (ankyrin repeat family A member 2)
- GCFC2 (GC-rich sequence DNA-binding factor 2)
- COL2A1 (collagen type II alpha 1 chain)
- ATP5MJ (ATP synthase membrane subunit j)
- CLDN5 (claudin 5)
- FBXW10B (F-box and WD repeat domain containing 10B)
- FGF6 (fibroblast growth factor 6)
- IL13RA1 (interleukin 13 receptor subunit alpha 1)
- GGCX (gamma-glutamyl carboxylase)
- ABR (ABR activator of RhoGEF and GTPase)
- ADCYAP1 (adenylate cyclase activating polypeptide 1)
- IKBKB (inhibitor of nuclear factor kappa B kinase subunit beta)
- KLHL21 (kelch like family member 21)
- EDEM3 (ER degradation enhancing alpha-mannosidase like protein 3)
- NPRL3 (NPR3 like, GATOR1 complex subunit)
- PTK2B (protein tyrosine kinase 2 beta)
- COMT (catechol-O-methyltransferase)
- LAP3 (leucine aminopeptidase 3)
- CRABP1 (cellular retinoic acid binding protein 1)
- FOXF1 (forkhead box F1)
- SLC19A4P (solute carrier family 19 member 4, pseudogene)
- CEP85 (centrosomal protein 85)
- AURKA (aurora kinase A)
- DPM2 (dolichyl-phosphate mannosyltransferase subunit 2, regulatory)
- C1orf115 (chromosome 1 open reading frame 115)
- APOE (apolipoprotein E)
- ADAMTS7 (ADAM metallopeptidase with thrombospondin type 1 motif 7)
- CAPRIN1 (cell cycle associated protein 1)
- CDKN2D (cyclin dependent kinase inhibitor 2D)
- CCDC6 (coiled-coil domain containing 6)
- DENND5B (DENN domain containing 5B)
- CASKIN2 (CASK interacting protein 2)
- ASIC2 (acid sensing ion channel subunit 2)
- DDIT4 (DNA damage inducible transcript 4)
- CD209 (CD209 molecule)
- CALM3 (calmodulin 3)
- P4HTM (prolyl 4-hydroxylase, transmembrane)
- NR0B1 (nuclear receptor subfamily 0 group B member 1)
- ZC3H7B (zinc finger CCCH-type containing 7B)
- CNTNAP2 (contactin associated protein 2)
- AKT1 (AKT serine/threonine kinase 1)
- SIRT3 (sirtuin 3)
- HLA-DMA (major histocompatibility complex, class II, DM alpha)
- PLS1 (plastin 1)
- CAPN10 (calpain 10)
- PPP2R5D (protein phosphatase 2 regulatory subunit B'delta)
- PLCE1 (phospholipase C epsilon 1)
- ADAMTS8 (ADAM metallopeptidase with thrombospondin type 1 motif 8)
- KCNK1 (potassium two pore domain channel subfamily K member 1)
- AK2 (adenylate kinase 2)
- CDH15 (cadherin 15)
- SYNGR3 (synaptogyrin 3)
- ANKRD12 (ankyrin repeat domain 12)
- EGFR (epidermal growth factor receptor)
- CALU (calumenin)
- ALMS1 (ALMS1 centrosome and basal body associated protein)
- HOMER2 (homer scaffold protein 2)
- ANKRD10 (ankyrin repeat domain 10)
- AOC4P (amine oxidase copper containing 4, pseudogene)
- CHD8 (chromodomain helicase DNA binding protein 8)
- ATAD2 (ATPase family AAA domain containing 2)
- ANP32A (acidic nuclear phosphoprotein 32 family member A)
- SPAG7 (sperm associated antigen 7)
- CCKAR (cholecystokinin A receptor)
- SYK (spleen associated tyrosine kinase)
- KYAT3 (kynurenine aminotransferase 3)
- ARHGEF3 (Rho guanine nucleotide exchange factor 3)
- DCUN1D4 (defective in cullin neddylation 1 domain containing 4)
- CLCNKB (chloride voltage-gated channel Kb)
- CCR1 (C-C motif chemokine receptor 1)
- CUL4B (cullin 4B)
- TMCC1 (transmembrane and coiled-coil domain family 1)
- CDH10 (cadherin 10)

Down-regulated or lower (84):
ABCD1, ADAMTS6, AFF1, AGGF1, AGTR2, AMBRA1, APOC4, APOOL, ARTN, ASB4, ASGR2, ATXN1, BATF, BCKDHB, BCL6, BEGAIN, BRCA2, C2orf72, CACNG2, CACTIN, CACYBP, CALM3, CALR, CASP3, CASP7,
CBFA2T2, CDC25A, CDHR5, CDK19, CDS1, CFLAR, CHST3, CLASP2, CLTCL1, CNOT4, COPB2, CRK, CRYBB1, CYP2W1, DCAF6, DNASE1, DSG2, EFCAB14, ELP4, FRS2, GH1, GRB14, GZMH, H4C4, HILPDA,
IGSF3, IL22RA1, KIFBP, MACF1, NAV2, NAXD, NOTCH1, NR2E3, OSBPL7, PAK6, PRKACA, PSMG1, PVR, RPL39L, RRP8, SEL1L3, SHB, SLC1A4, SMNDC1, SNCA, SRC, TARBP1, TENT4A, TGFBR2, TMEM259,
YWHAH-AS1, ZNF783, ZNF79, ZNF83, ZNF862, ZNF91, ZNHIT2, ZNHIT3, ZNHIT6

Set: CPC014 VCAP 24H-x0379-10.0
